# CPC005 A375 24H-mitoxantrone dihydrochloride-10.0

Organism: Homo sapiens
Source: Enrichr library LINCS L1000 Chem Pert
Set type: genes differentially expressed after treatment with a drug or compound
Resource: https://clue.io/

Up-regulated or higher (209):
ULK2, NPY, ARHGAP22, DYNC1LI2, CDKL3, COPZ1, ITGA2B, ITPK1, TEAD3, HAVCR1, ADAM17, ABI2, PRDM5, RAB3GAP1, PRR14, DNASE2, TBC1D1, PVALB, KAZN, ZNF493, NRXN3, AGER, RBCK1, ATOSB, TLR5,
UGCG, MAGOHB, CCND2, MRPL24, NR4A3, ID4, TBXA2R, TCP10L, OGT, HIC2, P2RY14, CCDC59, ZZZ3, HSPG2, KRT84, TMEM156, ATP6V0A1, SPICE1, ADCY9, IL15, ZBTB24, RETSAT, CIB2, PPFIBP2, MLNR,
NR0B1, DNASE1L2, PRKCI, HUNK, ATXN2L, ASB4, ATP2A3, EPHX2, RBM42, ZFAND5, ZNF787, TMEM106C, KBTBD11, OLFML2B, AP2B1, IFNGR1, MAP3K7, ANAPC5, DOCK9, WSB1, ITPR1, COX7B, L1CAM, SOS2, PATJ,
MARS1, MSX1, SIGLEC8, DTNA, DCAF11, TP53AIP1, NOX1, IGHM, ZNF451, KDM4A, NPDC1, TANK, ZNHIT3, CGA, AFF1, ATP1B1, HSPA1L, IDH3G, TFCP2, DTX2, IER3, CLN8, PNP, PIP4K2A, KCNK5,
MARF1, ACAA2, JUN, CPD, COX7C, PTMA, KRT5, PIK3C3, NEU2, NR0B2, IGF2R, ZZEF1, DDX28, CNOT1, MACO1, TAF1A, NRP1, IQCC, TAFAZZIN, PIH1D1, KIF22, WFDC8, ACD, NOX4, TXNRD1,
LEPR, IL27RA, CAST, MLN, ADCK2, LOX, COLGALT2, OPRPN, KCNQ2, OR10J1, MFNG, TBC1D9B, ADRA1A, KLRK1, C11orf71, HUS1, PROM1, PLCE1, MAPRE3, FBXO7, ZNF329, CLOCK, GZMK, TMPRSS3, ICAM2,
TADA3, KLK13, IL17RC, APOOL, NPAS1, KCNMA1, MPP3, KAZALD1, NPRL3, PLPBP, IDH3A, PPP1R13L, NPHS1, RTN3, SHTN1, CLEC10A, PGGT1B, TLE4, TRPM3, IFNW1, IGFALS, FRMPD1, TG, TCP11L1, C2CD2L,
IDUA, ITGA8, PRKX, BRD3OS, H2AC11, ITIH4, P2RY2, IL16, TM4SF1, EI24, MAP4K1, ARHGAP19, NRXN2, C6orf62, TIMP3, EPS15, ITGB1BP1, NQO2, IL25, PVR, SEC63, AHCYL2, PRCP, IGHMBP2, PTPRD,
TCF3, KCND3, IDS, RAD50, NR2E3, LINC00312, MRM1, ITGB3, PPIA

Down-regulated or lower (179):
ABCF1, ABLIM1, ACAT1, ACVRL1, ADAM23, ADAMTS2, ADCY2, ADH5, AGBL5, AGK, AICDA, AKR1C1, AKT3, ALOX12, ALX3, AMACR, AMDHD2, ANGPTL2, ANXA5, AOC4P, APEH, APOC2, APPBP2, ARHGAP25, ARHGAP33,
ARID1A, ARMCX6, ARRB2, ASIC2, ASPH, ATP2C1, ATP6V1D, ATXN7L1, AUH, AUP1, BABAM2, BCL7A, BCR, BEX4, BHLHE40, BNC1, BOP1, BTG3, CA4, CACYBP, CANX, CARMIL1, CASKIN2, CASP6, CBFB,
CCL5, CCNL1, CCT8, CD33, CD6, CD69, CDH1, CEACAM1, CEACAM5, CENPC, CENPM, CEP83, CHD7, CHI3L1, CIB2, CLXN, CNTLN, COL9A2, COPB2, COPS7A, COX15, CPSF1, CREBBP, CRISP3, CRK,
CRYZ, CSN3, CSNK2A1, CSPG4, CTSH, CYTL1, DAG1, DAXX, DDR1, DEPDC5, DERA, DHRS2, DIAPH1, DMAC2L, DNAH17, DNAJB5, DNAJC2, DNAL4, DOC2B, EED, EGFR, EHMT1, ELAVL1, ELOVL5, EML3,
EPO, ERAP1, ESPL1, ESRRA, EXO5, FAM149B1, FBXO11, FKBP4, FKBP8, FOXA2, FOXG1, GABRA4, GADD45A, GFER, GJB1, GNA12, GRAMD1C, GRB10, HADHB, HAND2, HCG4, HCN2, HDAC6, HDGFL3, HEG1,
HFE, HLA-DPA1, HMG20B, HS3ST1, HSPB1, ICAM1, IGF2R, INPP1, IQGAP1, JADE2, JMJD6, KHDC4, KIF5C, MAP2K5, MAPKAPK2, MSH6, NNT, NOSIP, NPEPL1, NPRL2, NR1I2, NTRK2, NUP93, PCM1, PHGDH,
POP4, PPIL2, PPP1R17, PRB1, PRKACA, PRR15L, PRSS23, RAB3GAP1, RECK, RHOV, RPL39L, RTN2, SESN1, SH3BP5, SLC25A14, SLC75A1, SPR, STAT5B, SUGCT, TASOR2, TBP, TFDP1, TKFC, TMCO1, TNFRSF4,
TSR3, YJU2, ZNF451, ZNF586
